Organism: Homo sapiens
Source: CM4AI KOLF21J CRISPRi Gene Perturbation Atlas, Harmonizome

Up-regulated genes (227):
A3GALT2, ACAP2, ACP4, ADGRF1, ADGRF5, ADRB2, AGPAT4, AGT, AGTPBP1, AKNAD1, AKR7A3, AMBN, AMBP, ANKRD55, APOBEC1, AQP7B, ARGFX, ARHGEF10, ARPP21, ARR3, ATP2B1, BNIP3L, C22orf31, C2CD4A, C5AR2,
C7orf57, CABP4, CAPNS2, CARD18, CCDC195, CCR5, CCR7, CD160, CD1C, CD28, CDH6, CEP15, CFAP107, CIMAP1B, CIMIP2C, CIROP, CLCA4, CLEC12B, CLEC14A, CLEC18A, CLEC3A, CLEC4C, CLOCK, CMPK2, COX4I2,
COX6B1, COXFA4L3, CPA2, CPED1, CPHXL, CPLX3, CRYBB2, CTXND2, CYP26C1, CYP2C19, CYP2E1, CYS1, DDX5, DDX53, DEUP1, DGLUCY, DIO3, DLX3, DLX5, DQX1, DSPP, EGR2, ELOA2, EML2, EPCIP,
EXOC3L1, F7, FAM209B, FAM221B, FAM25G, FCAR, FGF6, FOXL1, GABPA, GAGE10, GALNT5, GARIN6, GATA1, GFI1B, GJB4, GP1BB, GPR12, GRIA2, GRIN2C, GUCY1A1, H1-6, H2BK1, HAO2, HAPLN2, HBM,
HLF, HMX3, HNF1B, HSPBAP1, HUS1B, IER5, IL12B, IL1RAPL1, INSRR, IRX2, ITGB3, KHDC1L, KIAA1210, KLRF1, LGI1, LGSN, LHX1, LIX1, LNX2, LOC128125822, LPAR4, LRIT3, LRRC46, LRRN4, LYZ,
MAGEB17, MC1R, MC4R, MCM4, MESP1, MICU3, MLPH, MOG, MPIG6B, MRPL2, MSANTD1, MT3, MUC6, MUCL1, MXD4, NEDD4L, NUTM2B, NUTM2F, OAZ3, OR4M2, OR52N1, OR56B1, OR9H1, ORM1, OTUD5,
PAGE4, PAPLN, PCDH15, PEAR1, PHETA1, PI15, PLCD4, PLXNB1, POLR3H, POTEI, POU2AF1, PRTN3, PTGR2, PYGO2, QNG1, RASA4B, RBM25, RBM33, RCOR2, REELD1, RGSL1, RLIM, RNASE11, RPE65, RTP3,
SCG2, SCGB3A1, SEMA3A, SERPINB1, SERPINB2, SFTPD, SHCBP1L, SHISA7, SIGLEC7, SLC16A8, SLC17A3, SLC5A7, SMTN, SMYD1, SPAM1, SPART, SSTR1, SUN3, TACR2, TAS2R10, TAS2R19, TBC1D3B, TEF, TF, TH,
TLX2, TMEM121, TMEM238L, TNFRSF13B, TNNT2, TPH1, TPPP3, TPSB2, TRAM1, TRAM1L1, TRMT1, TSSK6, WNK3, WNT5A, ZAN, ZBED8, ZC3H12D, ZGLP1, ZMIZ2, ZMYND10, ZNF124, ZNF165, ZNF280B, ZNF442, ZNF503,
ZNF679, ZPLD1

Silenced gene: ZFP1
